Gene set: SDZ-21009
Species: Homo sapiens
Database: Enrichr library LINCS L1000 Chem Pert Consensus Sigs
Set type: genes differentially expressed after treatment with a drug or compound
Resource: https://maayanlab.cloud/sigcom-lincs/#/Download

Up-regulated or higher (246):
ABLIM1, ACAT2, ACSL3, ACTA2, ACTB, AKR1B10, ALDOC, ALOX5, AMACR, ANXA3, ATP11B, BANK1, BASP1, BMP4, C5AR1, CBR4, CCNG2, CD19, CD300A, CD37, CD46, CD79A, CD84, CDK14, CDKN1B,
CEACAM5, CEACAM6, CETN2, CLCA2, CLIC4, CLU, CNN3, COCH, COL10A1, COL11A1, CORO1A, CRYBG1, CSRP1, CSRP2, CST1, CST7, CSTA, CTNND1, CX3CR1, CXCL13, CYB5A, CYP51A1, DBI, DHCR24, DHCR7,
DHRS2, DPYSL2, DTX4, EBP, EIF1AY, ELOVL5, EPHB3, ERBB2, ERG28, EZR, FADS1, FADS2, FASN, FCGR3B, FCN1, FDFT1, FDPS, FERMT1, FGFBP1, FPR1, FSCN1, FST, GAL, GALNT6, GAS6,
GATA6, GBP1, GCA, GLUL, GM2A, GPSM3, GPX2, GRN, GSTA4, GSTP1, HACD1, HMG20B, HMGCR, HMGCS1, HOPX, HSD17B7, IDH1, IDI1, IER5, IFI30, IFI44L, IKZF1, IL1RN, INHBA, INHBB,
INSIG1, IRF8, ITGB2, ITGB4, KCNN4, KCTD12, KDM5D, KLK10, KRT14, KRT16, KRT17, KRT23, LAT2, LCK, LCN2, LDLR, LIMCH1, LIPG, LMO2, LPIN1, LSS, LTF, LXN, LYZ, MAP7,
MARCKS, MARCKSL1, MCM3, ME1, METRN, MGST3, MMP11, MMP7, MNDA, MPO, MPZL2, MRPS30, MS4A1, MSMO1, MVD, MYH11, MYO1F, NCF2, NEU1, NFIB, NPC1, NPC2, NPR3, NPY, NRIP3,
NSDHL, NUDT4, OAS1, OSBPL1A, P2RY13, PAIP1, PANK3, PAX5, PCNA, PCYT2, PEBP1, PEG10, PGGHG, PI3, PIK3C2A, PIP, PLCXD1, PLSCR4, PNISR, POU2AF1, PROM1, QPCT, RAB11FIP1, RAP2A, RAPGEF5,
RCBTB2, RDH11, REEP1, RHOB, RHOH, RIN2, RNASET2, RNF128, RNF141, RRAGC, RRAGD, RSRP1, S100A12, S100A14, S100A6, S100A7, S100A8, S100A9, SASH3, SC5D, SCD, SELENOP, SERPINB5, SFTPC, SH3BGRL,
SIGLEC15, SIRT3, SKP2, SLC15A2, SLC25A1, SLC2A5, SLC2A6, SLC37A4, SLC7A7, SLC7A8, SLPI, SMIM8, SORL1, SOX9, SPARC, SPON1, SPP1, SQLE, SRD5A1, SREBF2, ST6GAL1, SUPV3L1, SWAP70, TACSTD2, TAGLN,
TBC1D9, TESC, TM4SF1, TMEM131L, TMEM135, TMEM267, TMEM41B, TMEM97, TOX3, TPSAB1, TPSB2, TRIM29, TRIOBP, TSKU, TSPAN12, TSPAN8, UBQLN2, VAMP1, VPREB1, VPS28, ZFP36L2

Down-regulated or lower (243):
ABCG2, ACD, ADCY1, ADGRF5, ADGRG6, ADIPOQ, AK2, AKAP12, AKAP8, AKR1B1, AMPH, ANK3, ANPEP, ANXA10, AOPEP, AQP3, ARFGAP3, ARG2, ARPP19, ASNS, ASRGL1, ATP5MC2, ATP6V0B, ATP6V1D, BAG3,
BID, BNC2, BST2, BTF3, BTG3, CA2, CADM1, CAPZA2, CAV1, CBS, CCT3, CDKN2C, CFH, CHGB, CHN2, CHP1, CIRBP, COL15A1, COL2A1, COL9A3, CRYAB, CTH, CTSZ, CXCL12, CXCL14,
DBN1, DDX10, DDX21, DENND1B, DIRAS3, DLC1, DLD, DLK1, DNAJC15, DNM3, DOCK10, DPY19L1, DST, EDF1, EEF1A2, EGR3, ELL2, EMCN, EMX2, ENPP2, ERGIC3, ESR1, FBXO11, FCER1A, FGF9,
FIS1, FKBP10, FKBP11, FKBP4, FMO1, FOSB, FOSL2, FOXO1, FZD6, G3BP1, GAD1, GBE1, GFRA1, GNG11, GOLM1, GRB14, GREB1, GRIA1, GRIA2, GYG1, HAPLN1, HAT1, HAX1, HERPUD1, HIGD1A,
HLA-DQA1, HOMER1, HOXB6, HSD11B2, HSPA5, ID1, IDH3A, IDO1, IFRD2, IGF1, ITIH5, ITM2A, ITM2C, KCNK2, KIAA0753, KIF14, KIF2A, LAPTM4B, LDB2, LOXL2, LPXN, LSM5, LY6E, MAGOH, MAMLD1,
MAN2A1, MAOA, MAPK13, MAST4, MCTS1, MDFIC, MEOX1, MMP13, MPPED2, MRPS2, MRPS28, MSX1, MT1E, MT1F, MT1G, MT1H, MT1HL1, MT1M, MT1X, MT2A, MUC4, NAT1, NCAM1, NDRG2, NELL2,
NFATC3, NLGN4X, NQO1, NR4A2, NRP1, NUTF2, ODC1, OXTR, P2RY14, PBX1, PCDH9, PCK1, PDE8B, PDGFC, PEG3, PENK, PER2, PEX11A, PGAM1, PLCB1, PLEKHA1, PLIN2, PLS3, PMM2, PNO1,
PODXL, POLR2I, POSTN, PPIB, PPP2R3A, PRAME, PRKACB, PSAT1, PSMB4, PSMD6, PTGER3, PTPRM, PYCR1, RBP4, RCAN1, RETREG1, RGS10, RORA, RPS5, SCG5, SCUBE2, SDC2, SEC61G, SERPINA3, SHMT2,
SLC25A24, SLC26A2, SLC39A14, SLC7A1, SLIT2, SMARCA2, SNAI2, SNRNP200, SOSTDC1, SOX17, SPINT2, SRPX, SSBP2, SSR1, STC1, STC2, TATDN2, TEK, TFAP2C, TFF1, TFPI, TFPI2, TGFBR3, THBS1, THBS4,
TMEM208, TMEM214, TNNC1, TOR1A, TPD52L1, TRIP12, TSPAN13, TSPAN7, TWIST1, TXNDC9, UBE2E3, UGP2, WDR41, WIF1, WWP2, ZBTB16, ZFAND1, ZIC1
